BRD-K23027438_-666_A375_6.0_h_10.0_um
Homo sapiens, Harmonizome dataset LINCS L1000 CMAP Signatures of Differentially Expressed Genes for Small Molecules

Set type: small molecule perturbation
Association: gene-small molecule associations by differential expression of gene following small molecule perturbation
Measurement: gene expression by L1000 assay

Increased expression (34):
SLC39A14, TNFAIP3, IFI27, NTRK2, TNIP1, SQSTM1, EIF5A, SELE, HMOX1, P4HA1, CELF2, CXCL8, GPM6B, GCLM, UCHL1, BIRC3, PRPF4, SAT1, IER3, MT1M, XBP1, MT1F, YWHAE, ALDOC, CCL20,
CXCL1, 1060P11.3, AK4, BNIP3L, NFKBIA, C6orf62, KDM3A, CTSZ, PFKFB3

Decreased expression (17):
- CDKN1B (cyclin dependent kinase inhibitor 1B)
- FGB (fibrinogen beta chain)
- PITX1 (paired like homeodomain 1)
- CPE (carboxypeptidase E)
- QPCT (glutaminyl-peptide cyclotransferase)
- TSPAN13 (tetraspanin 13)
- MEIS1 (Meis homeobox 1)
- FGFR3 (fibroblast growth factor receptor 3)
- LYPD1 (LY6/PLAUR domain containing 1)
- SPON2 (spondin 2)
- KRT18 (keratin 18)
- PERP (p53 apoptosis effector related to PMP22)
- SLC2A10 (solute carrier family 2 member 10)
- UGT2B28 (UDP glucuronosyltransferase family 2 member B28)
- PLK1 (polo like kinase 1)
- SPINK1 (serine peptidase inhibitor Kazal type 1)
- RGS5 (regulator of G protein signaling 5)
